# A549 TUBASTATIN A HCL 100NM 24H

Organism: Homo sapiens
Source: Enrichr library Sciplex Drug Perturbation Signatures 2025
Set type: genes differentially expressed after treatment with a drug or compound
Resource: https://jaspar.elixir.no/

Up-regulated or higher (500):
ABCG2 ABL1 ABLIM1 ABTB3 ACLY ACTG1 ACTN4 ADAM9 AHNAK AK3 AKR1B10 AKR1C1 AKR1C2 AKR1C3 ALDH1A1 ALDH3A1 ALDH3B1 ANKLE2 ANKRD28 ANKRD33B ANLN ANO10 ANTXR1 AOPEP APLP2
APRT ARF1 ARL4C ARL6IP1 ARL6IP5 ARTN ASAH1 ASAP2 ASPH ASPM ATAD2 ATG7 ATP11C ATP8B1 ATXN10 AURKA B4GALT4 BASP1 BAZ1A BAZ2A BCL2L1 BLMH BLTP3B BMAL2 BOD1L1
BRI3BP BSG BUD23 C1RL CALM1 CALR CAMSAP2 CANX CAPZB CAVIN1 CBR4 CBX3 CCDC18 CCDC6 CCND3 CCNYL1 CCT2 CCT3 CCT6A CCT7 CD151 CD320 CDC42SE2 CDCA2 CDK12
CDK5RAP2 CDK6 CENPE CENPF CENPP CEP128 CEP83 CERS6 CHD1 CHD3 CHD4 CLINT1 CLN6 CLPTM1 CLTC CMIP CNOT10 COBLL1 COP1 COPS3 CORO1B COX6C CPSF7 CRTAC1 CUL3
CUL4B CUTC CYFIP1 CYP20A1 CYRIB DDB2 DDX24 DDX52 DHX15 DIP2A DLGAP3 DNAJB1 DNAJC1 DNAJC21 DPEP2 DPP8 DSC3 DSPP DSTYK DYNC1LI1 DYNLL1 ECE1 ECT2 EEF2 EHD2
EIF3E EIF5B ELOVL5 EML4 EMSY ENO1 EP400 EPS15 ERC2 ERGIC3 ERH ERLIN1 ERO1A ERP44 EXOC4 EXOC6 EXOSC2 FAABTP FAM120A FAU FBN2 FBXL2 FBXL5 FGFR1 FIGN
FLNA FLNB FNDC3B FOXM1 FTH1 FTL FTSJ3 G3BP1 G3BP2 GABPB1 GALNT1 GALNT14 GAPDH GCN1 GJD3 GNPDA1 GOLGB1 GPR107 GPR135 GTF3C1 HACD3 HDAC4 HDGF HECTD1 HELLS
HJURP HMGA1 HMGB1 HNRNPA3 HNRNPR HNRNPU HSP90AA1 HSP90AB1 HSP90B1 HSPH1 HUWE1 HYOU1 IDS IGF1R IGF2BP1 IGFBP4 IGSF11 IKBKB ILF3 IMMT IQGAP1 IRAK1 ITFG1 ITGB1 ITPRID2
KARS1 KAT6A KCNJ14 KHDC4 KIAA1217 KIAA1958 KIF5B KNTC1 KPNB1 KRT18 KRT7 KRT8 KRT81 KYAT1 LARP1 LDHA LDHB LETMD1 LGR4 LMAN2 LMF2 LMNA LOC112694756 LRP10 LRRFIP1
LYPLA1 MAGT1 MAP2K5 MAP3K5 MAP3K9 MAP4 MARCHF7 MAST2 MASTL MBOAT2 MBTPS2 MCUR1 MED12 MED13 MED24 MED27 MESD MKI67 MMS22L MORC4 MPG MRPL12 MRPS9 MRTFA MSH2
MSL2 MTF2 MYCBP2 MYL6 MYOF MZT2A NAP1L1 NCAPD2 NCAPG2 NDUFS1 NDUFS4 NDUFS5 NDUFS6 NHLRC2 NHP2 NHSL3 NIPBL NLN NMT1 NOL10 NONO NOP58 NPAS2 NR2F2 NR6A1
NRCAM NSRP1 NTRK3 NUBPL NUP107 NUP93 NUP98 ORC5 OSBPL9 PBX1 PCDH9 PCNX2 PCYOX1 PDCD5 PDE1C PDE4B PDE4D PDE6D PDHX PDIA6 PDXK PDZD8 PFN1 PHACTR4 PHF12
PHGDH PIAS1 PIBF1 PIGK PIR PKM PLCH1 PLEC PLEKHH2 PLOD2 PMEPA1 PMS1 PNPT1 POLA2 POLK POLR2L PPP2R2C PPP2R5E PPP4R2 PPP4R3B PPP6R3 PRAG1 PRKD1 PRKDC PSMB7
PSMD1 PSME4 PSPH PTEN PTGES3 PTMA PTMS PUM3 RAD51B RANBP2 RBBP6 RBFOX2 RBFOX3 RBL1 RBM39 RGS3 RNASEH1 RNF24 RNFT2 RPAP2 RPL18 RPL19 RPL23 RPL35 RPL35A
RPL37A RPL39 RPL4 RPL7A RPLP0 RPLP1 RPS19 RPS2 RPS21 RPS23 RPS24 RPS27A RPS9 RRBP1 RREB1 RRP1B RRP7A RSBN1L RSF1 RSL1D1 RSU1 RTN3 RTN4 RTTN S100A10
S100A6 SBNO1 SCAI SCARB2 SET SETD2 SETD3 SETD7 SF3B1 SF3B2 SFT2D2 SFTPA2 SHC1 SHKBP1 SLC25A5 SLC35B4 SLC39A11 SLC4A2 SLC7A1 SLIT3 SLX4IP SMOX SMYD4 SPATS2L SPNS1
SPOP SPTBN1 SREK1IP1 SRGAP2 SRPK1 SRPK2 SRPRA SRRM1 SRRM2 SSH2 SSR1 ST6GAL2 STK4 STMN1 STT3B STX8 SUCLG2 TAGLN2 TAMM41 TANGO6 TAX1BP1 TBC1D23 TBC1D5 TBL1XR1 TCF7L2
TENT4B TFDP1 THADA THRAP3 TIMP2 TKT TLN1 TM4SF1 TMEM230 TMEM38B TMSB10 TNFAIP1 TNFRSF1A TOP1 TOPORS TOR1AIP1 TP53 TPI1 TPM3 TPR TPT1 TRIM28 TRIM37 TRIP11 TRRAP
TTC1 TUBA1B TUBB TUBB4B TUBGCP5 TUFM TXNRD1 UBB UBE2G1 UBE2I UBE2M UBE2O UBE2Z UBL4A UBR3 UBR5 UBTF UCHL1 UHRF2 UIMC1 USP14 USP15 USP39 UXS1 VDAC3
VEZT VGLL4 VKORC1L1 VPS13A VPS29 WARS1 WASF2 WDHD1 WDR45 WNT7B WWC1 XPO1 XRCC5 XXYLT1 YES1 YWHAG ZBED5 ZBTB38 ZC3HAV1 ZFP36L2 ZNF451 ZNF592 ZNF618 ZNF710 ZNRF3

Down-regulated or lower (500):
AAGAB, ABCC2, ABCC3, ACACA, ACACB, ACTN1, ACTR3, ACYP2, ADAMTS10, AGFG1, AGO2, AHCYL2, AKAP13, ALCAM, ANK3, ANKRD17, ANKRD44, ANP32B, ANXA2, ANXA4, AP1G1, AP1S3, APBB2, APP, AREG,
ARHGAP26, ARHGAP35, ARHGAP42, ARID2, ARIH1, ARL15, ARL5B, ARRB1, ASAP1, ASH1L, ATAD2B, ATG10, ATP2A2, ATRN, ATRX, ATXN1, ATXN2, ATXN3, AUH, AUTS2, AVPI1, B4GALT5, BAIAP2L1, BCAS1, BCAT2,
BIRC6, BMPR1B, BNIP2, BPTF, BRAF, BRD3, BTBD7, CA12, CACNA1D, CAMK2D, CAMKMT, CARMIL1, CASD1, CCNT1, CCSER2, CD44, CDC42BPB, CEP89, CHD9, CHGB, CHKA, CHPT1, CLASP2, CLIP2, CLIP4,
CLMN, CLTA, CNNM2, CNOT2, CNOT4, CNTN1, CNTNAP3, CNTNAP3B, COG5, COL4A3, COL4A4, COL4A5, CP, CPEB4, CREM, CRIM1, CRK, CRTAP, CSDE1, CSNK2A2, CST3, CSTF3, CSTPP1, CTNND1, CUX1,
CYB5B, CYP24A1, DAPK1, DENND5A, DGKD, DHX36, DIP2B, DNAAF9, DNAJC7, DOCK10, DOCK5, DOP1B, DSG2, EBF1, EDARADD, EFNA5, EHBP1, EIF2AK1, EIF4B, EIF4G3, ELF3, ELOF1, ENAH, ENSA, EPB41,
EPS8, ERBIN, ERC1, ERMP1, ESYT2, ETFA, ETNK1, EVA1C, EXOC6B, EXT1, EZR, FAM107B, FAM114A1, FAM120B, FAM177A1, FBH1, FBXL17, FBXL20, FBXO11, FBXO16, FBXO17, FCGBP, FCHSD2, FER, FGD4,
FGD6, FGG, FHIT, FILIP1, FMNL2, FN1, FNDC3A, FOSL1, FOXK2, FOXP1, FUT8, GALM, GALNT15, GATAD2B, GCLM, GFPT1, GGA2, GIT2, GMDS, GNAQ, GNE, GOLGA2, GOLM1, GPATCH8, GPCPD1,
GRAMD1A, GSR, GTF2I, GULP1, HEATR1, HEATR5A, HEATR5B, HECTD4, HERC1, HIBADH, HIF1A, HIP1, HIPK3, HLTF, HM13, HMGCS1, HNRNPH1, HOMER2, HOOK3, HSPB1, IBTK, IL6ST, IQSEC2, IRS2, JMJD1C,
JUP, KANK1, KANSL1, KATNBL1, KCMF1, KCTD1, KDELR1, KDM5B, KDM6A, KIAA0319, KIF3B, KIFC3, KLF13, KLF7, KLHL20, KMT2C, KMT2E, KYNU, LAMA5, LAMB1, LDLRAD3, LEO1, LGALS12, LIN9, LITAF,
LMBR1, LMTK3, LPCAT3, LPGAT1, LPP, LRBA, LRIF1, LRMDA, LSG1, LTAP1, LTBP1, MACROD2, MAN2C1, MAP3K14, MAP3K21, MAP7, MAPK1, MAPK8, MBNL1, MCFD2, MCU, MDFIC, MFHAS1, MGLL, MICU1,
MKLN1, MLLT10, MON2, MORF4L1, MPZL1, MSI2, MTHFD1, MTUS1, MUC5AC, MYADM, MYO10, MYO9B, NBEA, NCOA6, NCOR1, NF1, NFAT5, NFX1, NINL, NPEPPS, NPLOC4, NR1D2, NR3C1, NRF1, NRG1,
NSD1, NSD3, NSMCE2, NTN4, NUMB, ODR4, OGDH, OLA1, OPHN1, OSBPL10, OXSR1, PABPC1, PACS1, PAFAH1B1, PAPSS2, PARP4, PDE10A, PDE7A, PDE8A, PDIA3, PDK4, PECR, PERP, PEX14, PGM2L1,
PHACTR2, PHF14, PHF20, PHKB, PIGB, PIKFYVE, PITPNA, PLA2G4A, PLCB1, PLCB4, PLCE1, PLCXD3, PLD3, PLEKHA5, PLEKHA6, PLEKHG2, PM20D1, PPFIA1, PPP1R13B, PPP1R9A, PPP2R2A, PRELID2, PRG2, PRKCA, PRKCE,
PRKCSH, PROSER3, PSMA3, PTBP3, PTGR1, PTPN12, PTPRA, PTPRJ, PTPRK, PTPRM, R3HDM1, RAB10, RAB3GAP2, RAB6A, RAB7A, RABAC1, RABGAP1L, RAI14, RALGAPA1, RAP1B, RAP1GDS1, RAPH1, RARB, RASEF, RB1CC1,
RBM26, RBM47, RC3H1, RCOR1, REPS1, RFX7, RGS17, RHEB, RHOBTB1, RHPN2, RIN2, RIOK3, RLF, RMND5A, RNF111, RNF138, RNF19A, RORA, RPS14, RPS6KC1, SBF2, SCD, SCMH1, SEC24A, SEC24B,
SEL1L3, SENP6, SEPTIN9, SERPINE1, SESTD1, SETBP1, SGMS1, SH3D19, SH3PXD2A, SH3RF1, SHTN1, SIPA1L3, SLA2, SLC16A4, SLC20A2, SLC23A1, SLC25A21, SLC25A37, SLC2A3, SLC30A5, SLC38A1, SLC38A2, SLC39A9, SLC3A2, SLC7A11,
SLC7A5, SLTM, SMAD3, SMC4, SMC5, SMIM14, SNAP25, SNX25, SNX4, SPG11, SPPL2A, SPRED2, SQSTM1, SRGAP1, ST3GAL3, ST3GAL5, STAT3, STAU2, STRBP, STX1A, STX5, STYXL1, SUMF1, SUPT20H, SVIL,
SYT1, TACC1, TACC2, TAOK3, TBC1D2B, TBK1, TBL1X, TCP11L1, TCTN3, TEAD1, TEX10, TFPI, TGIF1, THRB, THSD4, THSD7A, TLK2, TM4SF20, TMC5, TMEM156, TMEM181, TMEM41B, TMPO, TMTC2, TNRC6B,
TNS3, TP53BP1, TP63, TPD52, TRAPPC12, TRAPPC9, TRIO, TRIOBP, TRPM7, TRUB2, TSG101, TTC17, TTC28, TUBGCP3, U2SURP, UBE2E1, UBE2E2, UBE2K, UBE2R2, UBXN2A, URI1, USO1, USP3, USP34, USP53,
UTY, VCL, VMP1, VPS54, WDR33, WDR41, WSB1, WWOX, XPR1, YAF2, YWHAQ, ZBTB1, ZBTB20, ZCCHC7, ZFAND6, ZFYVE9, ZKSCAN1, ZNF251, ZNF438, ZNF518A, ZNF566, ZNF609, ZNF638, ZSWIM5, ZSWIM7
